Organism: Homo sapiens
Source: CM4AI KOLF21J CRISPRi Gene Perturbation Atlas, Harmonizome

Up-regulated genes (212):
CES3, HNF1B, OCSTAMP, CST11, LOXL4, OR4N2, PGLYRP2, ABHD1, FAM76B, CCDC9, EPX, MIA, GLIPR1L2, ANGPTL8, KTN1, TEX35, RERGL, LGI1, KCNJ15, TRPM8, XPNPEP2, GNA15, GATA3, HGD, COPZ1,
COPE, FRG2C, TAS2R5, CLPX, SYCE1L, CNR2, VTN, SPAG1, XCR1, DLX4, TAS2R13, TCP11, PTCHD1, MAL2, CATIP, HSPA1L, TNFRSF9, NMBR, RPL27A, MAGEB1, EVPLL, POSTN, SPACA5, FLAD1, ZFP92,
TESPA1, CIMIP6, COL22A1, LTBP2, TMEM71, CBY2, FKBP6, GSTA2, TNFRSF14, SUPT4H1, DERPC, TMEM63C, DAO, TOX4, MOGAT3, SRARP, TMEM244, LONRF2, SERPINF1, SP1, GOLGA6D, C17orf58, BHLHE40, CELA3B, SCN10A,
KCNE4, OTP, C9orf152, LPCAT4, RXFP3, GFAP, LACTBL1, CCDC102A, UTS2, FARSB, AOC1, CYP4F12, ASB15, DNAJC17, LCT, ANKK1, H2BC3, OSBP, EXOC3L1, TMEM229A, GNG5B, FAM131C, DBI, CHADL, CCDC163,
CEACAM20, S100Z, STMND1, CASQ1, NOTUM, RUFY3, NSG2, CEP15, ELMOD2, MUC1, GSC2, SLC22A24, COL13A1, FBXO39, MRPL43, SLX1B, CTXN2, SLC49A3, PSME4, SLC60A1, TMEM191B, HECTD2, FBXO46, SPINK6, KIAA1549,
FOXA2, AJM1, DDX5, TUBB1, BDKRB2, OR13G1, SEC14L3, NWD1, NUGGC, SOX14, SLC30A4, JCHAIN, GET3, MOGS, HIF1A, FBP1, RXRG, TMEM212, IL1R1, CRYBA1, CCR1, AGL, CALHM3, GH1, ERAP2,
SIGLEC9, TGM6, MPST, DEFB4A, RSPH1, GLRA3, ABCA8, EEF1AKMT1, ASB9, TBX20, S100A6, STK39, SRD5A2, GBX2, KLK12, UGT1A8, APOA1, EXOSC6, TMEM95, ZNF503, SLC7A9, IQCF1, KRT86, GOLGA8R, EPB42,
OOSP4B, SYCP2, CHRFAM7A, NEXN, NKX6-2, OR56A4, AKR1C3, PTH2, CYP2E1, CDC42EP2, ARL14EPL, NXPH4, GHRH, PRSS22, RNASE6, CDCA3, QNG1, ZFP57, NPTN, OR51I2, TLR6, CD19, CD300LF, KCNJ4, CST1,
INHA, KCNC2, CIMIP7, VAX2, PLB1, ABCB1, LZTFL1, SLC10A6, PRSS33, PARVG, ZC3H11D, AARSD1

Silenced gene: MICAL3
